Organism: Homo sapiens
Source: Harmonizome dataset CMAP Signatures of Differentially Expressed Genes for Small Molecules
Set type: small molecule perturbation
Association: gene-small molecule associations by differential expression of gene following small molecule perturbation
Measurement: gene expression by microarray

Increased expression (99):
RO60, TMOD2, PVT1, NDRG2, ARSD, ENTPD3, KMT2A, CDC25A, TBX5, PVR, SLCO4C1, TCF3, WTAP, IL23A, NAB2, PICK1, NUP188, VAPB, IL17RC, CASP1, SPN, NEUROD1, RAPGEF5, GLYR1, NEAT1,
TWF1, HFE, EZR, ZNF506, BRINP2, ZER1, KRT6B, PPIA, CAMK4, TICAM1, KLF9, AKT3, CA9, MYOC, WSB1, SLC7A11, TMSB4Y, INPP4A, ACVR1B, MAGEB2, IL6ST, SP1, ZNF770, DHX34, EPHA3,
RB1, MRC2, ABHD2, CLIP4, PLK3, APAF1, MEGF6, CHRNA6, CEND1, KRT19P2, SOX4, JPT2, PLK4, CHRNA10, RAB40A, SMARCA4, DOCK5, G6PC2, ACRV1, HAAO, MAP2K7, ICAM4, DSC2, SEMA7A, EML2,
TSC22D2, PIP5K1A, ZFPL1, DUSP6, ARNT, ACP3, EHMT2, SLC16A3, MMP14, PTPRA, MCM3AP, NFATC1, SLC7A1, ZBTB43, PSAT1, NUMA1, BMP10, WDR55, KCNAB2, UCN, ST6GAL1, MIR9-1HG, RAB11FIP3, DAPK3

Decreased expression (95):
ABL2 AKR1B1 ALPK1 AMH ANKH ARID3B ATAD3A B3GNT3 C11orf21 C1orf35 C4BPA C5 CAMK1 CCDC68 CNNM4 CSTA CTNNB1 CXADR DGAT1 DUSP2 DVL1 DYRK3 EPHB6 FARP2 FGF4
FGL1 GAB2 GPNMB GPR19 H1-5 H4C3 HCAR3 HDAC5 HOXC10 INPP1 KCNK12 KCNS1 KREMEN2 LHX1 LHX6 LRP3 LZTS3 MALL MRPL52 MTA2 MYO1F NME5 OLFML2A OTUB2 PADI3
PCDHB13 PLAAT4 PORCN PRPH RAB3A RCN1 RIN1 S100A2 S100A4 SERPINF1 SGCE SKI SLC25A23 SLC2A6 SLC38A12 SLC7A9 SPON2 SSR3 STAB2 STARD5 STON1 TAOK1 TBC1D19 TBL1Y TCP10L3
TESC TFF2 TGFBR1 TLN1 TMC5 TOR4A TRDMT1 TRIM21 TUBA4B UPP1 WDR62 XYLT2 ZBTB48 ZNF134 ZNF204P ZNF358 ZNF442 ZNF446 ZNF804A ZSCAN2

Gene set: piperacillin-3845
